# CRCGN014_HEPG2_24H:C19

Organism: Homo sapiens
Source: Harmonizome dataset Carcinogenome Chemical Perturbation Carcinogenicity Signatures
Set type: small molecule perturbation
Association: gene-small molecule perturbation associations by differential expression of gene following small molecule perturbation
Measurement: gene expression by L1000 assay

hc blue no. 2 40.0 um perturbation at 24 h in HEPG2 (Carcinogenome)

Increased expression (24):
NOTCH1, EGF, MYLK, PLSCR3, PPP1R13B, GARRE1, CHN1, SFTPB, GPATCH8, THADA, MBIP, NFATC3, DCUN1D4, GSTZ1, DDX42, JADE2, DNAJB2, RXYLT1, MSRA, NENF, RRS1, RPA3, GATA2, TAF1B

Decreased expression (17):
IARS2, SLC7A5, LDHD, TCERG1, CCNB2, KDM3A, ST6GALNAC2, ITFG1, ZNF586, HACD3, CD320, PCNA, TSEN2, GNAS, DDHD2, TWF2, RRP12
